Organism: Homo sapiens
Source: CM4AI KOLF21J CRISPRi Gene Perturbation Atlas, Harmonizome

Up-regulated genes (273):
ABCB11, ABCC11, ADAP1, ADH1A, AHNAK2, AKAP14, AMN, ANO3, APBB1IP, APOBEC3G, ASB2, ATP13A4, ATP5ME, ATP5MGL, AVL9, AWAT1, BHLHA15, BRD1, C19orf33, C19orf67, C1orf202, C1orf87, C1QL2, CA10, CABP4,
CACNG2, CBX2, CC2D2B, CCDC17, CCNB3, CD27, CD274, CD33, CD3E, CD68, CD69, CD80, CDKL4, CDKN2A, CEBPA, CIROP, CLEC4E, CLEC6A, CLRN2, CLTC, COL17A1, COMMD9, CRYGN, CTNNA2, CYP3A43,
DDX50, DEPP1, DGCR2, DLX3, DOK5, DRC8, E2F7, EHF, EIF4A2, EIF4E1B, ENTPD3, ESPNL, ESYT2, EXOSC7, F2, F2RL2, FAH, FAM186A, FAM90A1, FCER1G, FCMR, FDX2, FFAR1, FGD2, FGF16,
FHIT, FNDC8, FOXB1, GABRR1, GAGE10, GALP, GDA, GFRAL, GLYAT, GNPTAB, GOLGA8N, GPR20, GPR52, GPR75-ASB3, GREM2, GRIN2C, GRM6, GUCY2D, HEMK2, HLA-DMB, HNF4A, HRH4, HS3ST6, HSD17B13, HSF2BP,
HSPA9, HUS1B, IFT172, IGSF22, IL18R1, IL37, INSL3, ISLR, ISLR2, ITGB3, KCNA7, KCND3, KCNT1, KL, LAMP1, LCN15, LCNL1, LEKR1, LGR5, LMO2, LMX1B, LPO, LRRC32, LRRC43, LRRC71,
LRRK2, LY6G6C, LYG2, MAGED4, MDM4, MEIOSIN, METTL23, MMRN2, MS4A15, MSANTD1, MST1R, MT1HL1, MTM1, MUC1, MYLK4, NALCN, NAT1, NCCRP1, NHSL2, NKX6-2, NLRP10, NMNAT3, NMT2, NMUR1, NOTCH2NLR,
NOXRED1, NPIPB9, NPL, NPPA, NPPC, NSUN7, NUF2, NXPE1, OAS3, OR10AG1, OR13G1, OR52A5, OR6A2, OSTC, PCDHGB3, PGBD4, PILRB, PLEK, PLEKHA8, PLSCR2, PNPLA4, POLR3E, POTEJ, PPP1R3A, PRB2,
PRDM13, PRDM7, PRICKLE3, PROB1, PSORS1C2, PTGER3, RAB36, RBBP8NL, RBCK1, RBFOX1, RBMX, RBP3, RDH16, RGS8, RHCG, ROPN1L, RPGRIP1, RPL12, RPL13A, RPL19, RPL24, RPL27, RPL37, RPL41, RPLP2,
RPS11, RPS12, RPS15, RPS16, RPS21, RPS5, RRH, RS1, RUMY1, SAA2, SCEL, SDR9C7, SEPTIN12, SFRP4, SHD, SHOX2, SIAH3, SKIL, SLC22A14, SLC23A3, SLC25A34, SLC51B, SLFN12L, SMIM22, SNTN,
SPATA31H1, SPATA9, SULT1A2, SYPL2, TAPBPL, TAS2R1, TAS2R31, TAT, TBPL2, TCAF1, TERF2, TLE6, TM4SF19, TMEM121, TMEM127, TMEM132E, TMPPE, TMT1B, TNNI1, TNR, TNS4, TPT1, TRAF3IP3, TRIM23, TRIM50,
TRPM7, TSPAN1, TSPAN32, TSSK1B, TTC36, TXNDC8, UBE2E2, ULBP3, ULK3, UQCR10, USP44, VIT, VWF, WDPCP, WFDC8, ZBTB20, ZBTB42, ZFP92, ZNF143, ZNF436, ZNF844, ZNRF2, ZSWIM7

Silenced gene: COX7B
